Organism: Homo sapiens
Source: Enrichr library LINCS L1000 Chem Pert
Set type: genes differentially expressed after treatment with a drug or compound
Resource: https://clue.io/

Up-regulated or higher (109):
- EPS8L2 (EPS8 signaling adaptor L2)
- TBC1D1 (TBC1 domain family member 1)
- KNG1 (kininogen 1)
- CACNA1D (calcium voltage-gated channel subunit alpha1 D)
- IL16 (interleukin 16)
- KPNB1 (karyopherin subunit beta 1)
- WIPI1 (WD repeat domain, phosphoinositide interacting 1)
- BTD (biotinidase)
- ADH5 (alcohol dehydrogenase 5 (class III), chi polypeptide)
- WFDC8 (WAP four-disulfide core domain 8)
- ERLIN1 (ER lipid raft associated 1)
- XRCC4 (X-ray repair cross complementing 4)
- PLSCR2 (phospholipid scramblase 2)
- ST3GAL6 (ST3 beta-galactoside alpha-2,3-sialyltransferase 6)
- CRY2 (cryptochrome circadian regulator 2)
- BNC2 (basonuclin zinc finger protein 2)
- LOC100170939
- PPARG (peroxisome proliferator activated receptor gamma)
- GMFB (glia maturation factor beta)
- ACE2 (angiotensin converting enzyme 2)
- PRY (PTPN13 like Y-linked)
- MAU2 (MAU2 sister chromatid cohesion factor)
- ALDOB (aldolase, fructose-bisphosphate B)
- PHGDH (phosphoglycerate dehydrogenase)
- PSIP1 (PC4 and SRSF1 interacting protein 1)
- KCNK5 (potassium two pore domain channel subfamily K member 5)
- AASS (aminoadipate-semialdehyde synthase)
- CEP97 (centrosomal protein 97)
- PMP22 (peripheral myelin protein 22)
- PROS1 (protein S)
- KIF3B (kinesin family member 3B)
- ASRGL1 (asparaginase and isoaspartyl peptidase 1)
- ITM2B (integral membrane protein 2B)
- AMDHD2 (amidohydrolase domain containing 2)
- SQLE (squalene epoxidase)
- C11ORF48
- SLC27A3 (solute carrier family 27 member 3)
- NPY (neuropeptide Y)
- RPAP1 (RNA polymerase II associated protein 1)
- TBKBP1 (TBK1 binding protein 1)
- BLTP1 (bridge-like lipid transfer protein family member 1)
- NPBWR2 (neuropeptides B and W receptor 2)
- ACBD3 (acyl-CoA binding domain containing 3)
- PTK2B (protein tyrosine kinase 2 beta)
- NR4A2 (nuclear receptor subfamily 4 group A member 2)
- WASHC3 (WASH complex subunit 3)
- NR2F6 (nuclear receptor subfamily 2 group F member 6)
- PLEKHH3 (pleckstrin homology, MyTH4 and FERM domain containing H3)
- TADA3 (transcriptional adaptor 3)
- C2CD5 (C2 calcium dependent domain containing 5)
- CAPN10 (calpain 10)
- PTMA (prothymosin alpha)
- SLC3A2 (solute carrier family 3 member 2)
- NOC2L (NOC2 like nucleolar associated transcriptional repressor)
- SRC (SRC proto-oncogene, non-receptor tyrosine kinase)
- SPR (sepiapterin reductase)
- SLC30A10 (solute carrier family 30 member 10)
- CACNA1G (calcium voltage-gated channel subunit alpha1 G)
- SLC29A1 (solute carrier family 29 member 1 (Augustine blood group))
- CILP (cartilage intermediate layer protein)
- SRPK3 (SRSF protein kinase 3)
- CARD10 (caspase recruitment domain family member 10)
- PSMB5 (proteasome 20S subunit beta 5)
- CLEC4A (C-type lectin domain family 4 member A)
- ABCA1 (ATP binding cassette subfamily A member 1)
- COQ8A (coenzyme Q8A)
- B3GALT1 (beta-1,3-galactosyltransferase 1)
- ABI2 (abl interactor 2)
- KRT84 (keratin 84)
- DUOX2 (dual oxidase 2)
- FASTKD5 (FASTK mitochondrial RNA regulator 5)
- ZNF365 (zinc finger protein 365)
- NQO2 (N-ribosyldihydronicotinamide:quinone dehydrogenase 2)
- KIF18B (kinesin family member 18B)
- ESR1 (estrogen receptor 1)
- NR4A3 (nuclear receptor subfamily 4 group A member 3)
- IGHM (immunoglobulin heavy constant mu)
- IGF1R (insulin like growth factor 1 receptor)
- METTL4 (methyltransferase 4, N6-adenosine)
- ADAM23 (ADAM metallopeptidase domain 23)
- KAT7 (lysine acetyltransferase 7)
- CENPS (centromere protein S)
- PLXNB1 (plexin B1)
- PMPCA (peptidase, mitochondrial processing subunit alpha)
- ABCF2 (ATP binding cassette subfamily F member 2)
- AP3B1 (adaptor related protein complex 3 subunit beta 1)
- FLJ42627 (uncharacterized LOC645644)
- PODXL (podocalyxin like)
- CDHR1 (cadherin related family member 1)
- AMZ2 (archaelysin family metallopeptidase 2)
- ABCC3 (ATP binding cassette subfamily C member 3)
- HTR3A (5-hydroxytryptamine receptor 3A)
- NPRL3 (NPR3 like, GATOR1 complex subunit)
- KHDRBS3 (KH RNA binding domain containing, signal transduction associated 3)
- SLC38A6 (solute carrier family 38 member 6)
- DNAH9 (dynein axonemal heavy chain 9)
- ITGB3 (integrin subunit beta 3)
- PNLIPRP2 (pancreatic lipase related protein 2 (gene/pseudogene))
- SLC38A7 (solute carrier family 38 member 7)
- SERPINB3 (serpin family B member 3)
- RIMS2 (regulating synaptic membrane exocytosis 2)
- CHN2 (chimerin 2)
- EPS8 (EGFR pathway substrate 8, signaling adaptor)
- ANKRA2 (ankyrin repeat family A member 2)
- SYNGR3 (synaptogyrin 3)
- RARB (retinoic acid receptor beta)
- KCND3 (potassium voltage-gated channel subfamily D member 3)
- CXCL11 (C-X-C motif chemokine ligand 11)
- PRAF2 (PRA1 domain family member 2)

Down-regulated or lower (59):
- CDK10 (cyclin dependent kinase 10)
- STAMBP (STAM binding protein)
- RBCK1 (RANBP2-type and C3HC4-type zinc finger containing 1)
- FYN (FYN proto-oncogene, Src family tyrosine kinase)
- DPF2 (double PHD fingers 2)
- DCAF6 (DDB1 and CUL4 associated factor 6)
- PRKCQ (protein kinase C theta)
- SUGCT (succinyl-CoA:glutarate-CoA transferase)
- CENPE (centromere protein E)
- HGF (hepatocyte growth factor)
- CALU (calumenin)
- IFT81 (intraflagellar transport 81)
- CEP135 (centrosomal protein 135)
- GABRA4 (gamma-aminobutyric acid type A receptor subunit alpha4)
- EIF2D (eukaryotic translation initiation factor 2D)
- NOS3 (nitric oxide synthase 3)
- GCAT (glycine C-acetyltransferase)
- MCTP1 (multiple C2 and transmembrane domain containing 1)
- RREB1 (ras responsive element binding protein 1)
- TIMCC (TIM double twin CX3C motif chaperone)
- DNAL4 (dynein axonemal light chain 4)
- FGA (fibrinogen alpha chain)
- KARS1 (lysyl-tRNA synthetase 1)
- AKR1C1 (aldo-keto reductase family 1 member C1)
- B4GALT4 (beta-1,4-galactosyltransferase 4)
- SLC1A4 (solute carrier family 1 member 4)
- HCG4B (HLA complex group 4B)
- ATXN7L1 (ataxin 7 like 1)
- GNAI2 (G protein subunit alpha i2)
- FAM163A (family with sequence similarity 163 member A)
- OR10J1 (olfactory receptor family 10 subfamily J member 1)
- ASAP3 (ArfGAP with SH3 domain, ankyrin repeat and PH domain 3)
- HLA-DRA (major histocompatibility complex, class II, DR alpha)
- CYP1A1 (cytochrome P450 family 1 subfamily A member 1)
- CLIC3 (CLIC family member 3)
- XPO7 (exportin 7)
- ATN1 (atrophin 1)
- NUP93 (nucleoporin 93)
- ITCH (itchy E3 ubiquitin protein ligase)
- RAB11FIP2 (RAB11 family interacting protein 2)
- FKBP4 (FKBP prolyl isomerase 4)
- CTRB2 (chymotrypsinogen B2)
- HADHA (hydroxyacyl-CoA dehydrogenase trifunctional multienzyme complex subunit alpha)
- ICMT (isoprenylcysteine carboxyl methyltransferase)
- AZI2 (5-azacytidine induced 2)
- CPOX (coproporphyrinogen oxidase)
- ATRX (ATRX chromatin remodeler)
- LPGAT1 (lysophosphatidylglycerol acyltransferase 1)
- CES2 (carboxylesterase 2)
- ENPP1 (ectonucleotide pyrophosphatase/phosphodiesterase 1)
- NRG1 (neuregulin 1)
- HUS1 (HUS1 checkpoint clamp component)
- FAM135A (family with sequence similarity 135 member A)
- BABAM2 (BRISC and BRCA1 A complex member 2)
- DDX19A (DEAD-box helicase 19A)
- NMT1 (N-myristoyltransferase 1)
- EGFR (epidermal growth factor receptor)
- ID4 (inhibitor of DNA binding 4)
- SLC26A1 (solute carrier family 26 member 1)

Set: CPC006 AGS 6H-sid 26681509-88.8
